Set: (R)-Verapamil (hydrochloride)_NCI-H1792
Species: Homo sapiens
Database: Harmonizome dataset Tahoe Therapeutics Tahoe 100M Perturbation Atlas
Description: (R)-Verapamil (hydrochloride) perturbation in NCI-H1792 cell line (Tahoe Therapeutics)
Set type: drug perturbation
Association: gene-drug perturbation associations by differential expression of gene following drug perturbation
Measurement: gene expression by RNA-seq

Increased expression (100):
- GRB10 (growth factor receptor bound protein 10)
- MT2A (metallothionein 2A)
- AKAP12 (A-kinase anchoring protein 12)
- GPRC5A (G protein-coupled receptor class C group 5 member A)
- ARHGAP5 (Rho GTPase activating protein 5)
- ABTB2 (ankyrin repeat and BTB domain containing 2)
- SMAD3 (SMAD family member 3)
- ANGPTL4 (angiopoietin like 4)
- NDRG1 (N-myc downstream regulated 1)
- ITGA2 (integrin subunit alpha 2)
- MAP4K4 (mitogen-activated protein kinase kinase kinase kinase 4)
- LHFPL2 (LHFPL tetraspan subfamily member 2)
- PMEPA1 (prostate transmembrane protein, androgen induced 1)
- BASP1 (brain abundant membrane attached signal protein 1)
- TFPI (tissue factor pathway inhibitor)
- FLNB (filamin B)
- HIF1A (hypoxia inducible factor 1 subunit alpha)
- RPS12 (ribosomal protein S12)
- RARB (retinoic acid receptor beta)
- SIK3 (SIK family kinase 3)
- MYO10 (myosin X)
- ANXA1 (annexin A1)
- NAV2 (neuron navigator 2)
- HIVEP2 (HIVEP zinc finger 2)
- HAS2 (hyaluronan synthase 2)
- IMMP2L (inner mitochondrial membrane peptidase subunit 2)
- ADAMTS14 (ADAM metallopeptidase with thrombospondin type 1 motif 14)
- RFFL (ring finger and FYVE like domain containing E3 ubiquitin protein ligase)
- ZNRF1 (zinc and ring finger 1)
- GBE1 (1,4-alpha-glucan branching enzyme 1)
- MAST4 (microtubule associated serine/threonine kinase family member 4)
- IGF2BP2 (insulin like growth factor 2 mRNA binding protein 2)
- B4GALT5 (beta-1,4-galactosyltransferase 5)
- SFTPA2 (surfactant protein A2)
- GPAT3 (glycerol-3-phosphate acyltransferase 3)
- SLC4A7 (solute carrier family 4 member 7)
- RAB8B (RAB8B, member RAS oncogene family)
- PITPNC1 (phosphatidylinositol transfer protein cytoplasmic 1)
- PCBP2 (poly(rC) binding protein 2)
- DCBLD2 (discoidin, CUB and LCCL domain containing 2)
- STK38L (serine/threonine kinase 38 like)
- ECE1 (endothelin converting enzyme 1)
- RAPGEF2 (Rap guanine nucleotide exchange factor 2)
- PRRC2C (proline rich coiled-coil 2C)
- ERRFI1 (ERBB receptor feedback inhibitor 1)
- APP (amyloid beta precursor protein)
- LAMC1 (laminin subunit gamma 1)
- KLF6 (KLF transcription factor 6)
- SVIL (supervillin)
- PLOD2 (procollagen-lysine,2-oxoglutarate 5-dioxygenase 2)
- FHIP1A (FHF complex subunit HOOK interacting protein 1A)
- AKAP13 (A-kinase anchoring protein 13)
- ADD3 (adducin 3)
- ELL2 (elongation factor for RNA polymerase II 2)
- SEMA4B (semaphorin 4B)
- TGM2 (transglutaminase 2)
- ABCA1 (ATP binding cassette subfamily A member 1)
- FBXO32 (F-box protein 32)
- MED13L (mediator complex subunit 13L)
- RPS3 (ribosomal protein S3)
- EZR (ezrin)
- PARP8 (poly(ADP-ribose) polymerase family member 8)
- PELI1 (pellino E3 ubiquitin protein ligase 1)
- HIPK2 (homeodomain interacting protein kinase 2)
- PDK3 (pyruvate dehydrogenase kinase 3)
- DAB2 (DAB adaptor protein 2)
- SERPINB9 (serpin family B member 9)
- SIPA1L1 (signal induced proliferation associated 1 like 1)
- CTNNB1 (catenin beta 1)
- RPL36 (ribosomal protein L36)
- IFI44L (interferon induced protein 44 like)
- PABPC1 (poly(A) binding protein cytoplasmic 1)
- SLMAP (sarcolemma associated protein)
- LGALS12 (galectin 12)
- PODXL (podocalyxin like)
- PTPRM (protein tyrosine phosphatase receptor type M)
- GLS2 (glutaminase 2)
- IRAK2 (interleukin 1 receptor associated kinase 2)
- RPS17 (ribosomal protein S17)
- HMGA1 (high mobility group AT-hook 1)
- FOXL1 (forkhead box L1)
- ZEB1 (zinc finger E-box binding homeobox 1)
- YWHAG (tyrosine 3-monooxygenase/tryptophan 5-monooxygenase activation protein gamma)
- USP3 (ubiquitin specific peptidase 3)
- RUNX1 (RUNX family transcription factor 1)
- YBX3 (Y-box binding protein 3)
- MAGI2 (membrane associated guanylate kinase, WW and PDZ domain containing 2)
- SERINC1 (serine incorporator 1)
- RPS19 (ribosomal protein S19)
- PDIA4 (protein disulfide isomerase family A member 4)
- PTPRJ (protein tyrosine phosphatase receptor type J)
- WWTR1 (WW domain containing transcription regulator 1)
- AMPD3 (adenosine monophosphate deaminase 3)
- SHB (SH2 domain containing adaptor protein B)
- DHRS3 (dehydrogenase/reductase 3)
- BHLHE40 (basic helix-loop-helix family member e40)
- TXNIP (thioredoxin interacting protein)
- ARHGAP26 (Rho GTPase activating protein 26)
- HSPA8 (heat shock protein family A (Hsp70) member 8)
- DDIT4 (DNA damage inducible transcript 4)

Decreased expression (100):
FN1, VIM, LOX, P4HB, HSP90B1, CXCL8, GOLGA4, CDH13, PDE4D, PTGS2, IGFBP3, GFPT1, NRG1, DPYD, OSMR, FTH1, SEC31A, RAB1A, RABGEF1, GAPDH, RPL35A, PDIA3, LRRFIP1, TFPI2, HERC4,
HM13, USP34, EIF1, STC1, CSGALNACT1, SDK1, RBMS3, COPB1, LMAN1, DDIT3, ZMYND8, CLIC4, MON2, TTC3, EGFR, FBN1, RBM39, ATG7, MEF2A, EGR1, CALU, AGAP1, TMEM165, ZBTB20, PTMA,
GNB1, SETD5, ZNF804A, DNER, TPM4, VRK2, NAMPT, KDM2A, ASH1L, TNNC1, GPC6, BTG1, RAI14, SOS2, BCAT1, SERPINE2, GLCCI1, VCL, TAS2R14, SEC24D, PCNX4, POTEF, NPC1, OPTN, OXR1,
RPS13, RPS25, TMTC1, PID1, CUX1, FRMD4A, ARF4, PHLDA1, CANX, SEMA3A, RPL31, BTBD9, IQGAP1, MAP3K5, SCFD1, CFDP1, ETV6, PRRX1, CYP1B1, HIP1, COL12A1, ITPR1, RAB5A, LOC112694756, ARFGAP3
